Organism: Homo sapiens
Source: Enrichr library LINCS L1000 Chem Pert
Set type: genes differentially expressed after treatment with a drug or compound
Resource: https://clue.io/

Up-regulated or higher (12):
- ALDH3A1 (aldehyde dehydrogenase 3 family member A1)
- APBB2 (amyloid beta precursor protein binding family B member 2)
- BDH2 (3-hydroxybutyrate dehydrogenase 2)
- COX7C (cytochrome c oxidase subunit 7C)
- CPA2 (carboxypeptidase A2)
- FN1 (fibronectin 1)
- ITGB3 (integrin subunit beta 3)
- POLR1HASP (POLR1H antisense, pseudogene)
- RAB11FIP2 (RAB11 family interacting protein 2)
- TAF4 (TATA-box binding protein associated factor 4)
- ZNF839 (zinc finger protein 839)
- ZNRF4 (zinc and ring finger 4)

Down-regulated or lower (6):
CAB39, PNLIPRP2, CWH43, GAPDH, GABRP, COMMD8

Set: CPC015 MCF7 6H-nas-181-10.0
